# CPC015 MCF7 6H-carbinoxamine maleate-10.0

Organism: Homo sapiens
Source: Enrichr library LINCS L1000 Chem Pert
Set type: genes differentially expressed after treatment with a drug or compound
Resource: https://clue.io/

Up-regulated or higher (4):
DCAF6, FBXO9, KAZALD1, RFX1

Down-regulated or lower (4):
- ARL6IP4 (ARF like GTPase 6 interacting protein 4)
- LINC01565 (long independently transcribed non-coding RNA 1565)
- ITGB5 (integrin subunit beta 5)
- ITGB6 (integrin subunit beta 6)
